Modafinil
Homo sapiens, Enrichr library LINCS L1000 Chem Pert Consensus Sigs

Set type: genes differentially expressed after treatment with a drug or compound
Resource: https://maayanlab.cloud/sigcom-lincs/#/Download

Up-regulated or higher (244):
RFTN1, LY6E, TMEM131, COL4A2, TGM2, CYBA, WT1, USP11, RBM38, EMILIN1, NFATC3, JUNB, SLC30A1, ABAT, AMIGO2, KANK2, CAVIN1, SIK1, NPY1R, HEATR1, HAUS3, FADS3, CTTN, TUBB6, GPRC5A,
FLNA, LCAT, TIAM1, KMT5B, NAT1, RRM2, UTP14A, CES1, HSPB8, ISG15, CCN1, CCND3, PIP, IRF7, VCP, OBSL1, CD320, CARD10, PLP2, CTSW, CITED2, SLC43A3, GNB2, GADD45B, PPP1R12A,
AKAP12, MAP3K1, HSPA1A, NOTCH2, MCM7, SCGB2A2, PRDX2, SOX4, EPB41L2, CNN1, JADE1, CCN2, NNMT, ZNF185, AKAP8L, IGF1, EIF5A, EHBP1L1, SDC4, CLDN1, RAB8A, MYD88, ALDH1A1, SMAD3, TRPM4,
FKBP5, COL5A2, GPC1, CST3, APOD, THBS1, PRF1, MGP, SCUBE2, FEN1, AMOTL2, IVD, OAS3, LIG1, KLHDC2, SRSF7, MXD4, ACADVL, EXOSC4, ADCY9, CAPN2, SLC26A2, PRPF31, DNMT1, GAS1,
HMGCS2, CENPU, SHCBP1, FABP4, MFAP4, PURA, GATA2, COL9A3, MEPCE, PIN1, AQP1, EFR3A, PTCH1, GSN, TAGLN, FARSA, MGLL, ING2, ID2, KEAP1, STK10, SLC35D1, KRT18, SFRP1, MX1,
BCLAF1, LRRC41, ELAC2, ZBTB16, CDC37, PIK3R1, MCL1, PPP3CA, VPS28, ZBED2, IGFBP3, BST2, SYT1, ARID5B, RABEP2, KANK1, ABCF3, ITGA6, XAF1, NCOA1, ALMS1, TFF1, MYBL1, CASP3, DNAJA3,
ESR1, PPM1D, TMEM109, IGFBP2, KHNYN, SERPINA3, KLK11, KRI1, DDB2, MYL9, STAT1, TFF3, ACTG2, MRC2, TXNIP, CAV1, MLXIP, CCDC86, MT1E, RRS1, TRIM28, EIF5B, PDLIM1, WFS1, MAOB,
AXL, NFIB, CNNM3, RHOB, CSRP1, MMP2, LTBP3, CUX1, CCDC22, CADM1, STXBP2, ELK3, SS18, EIF4G1, HNRNPM, EEF1A2, UBAP2, EGR1, ZNF217, PXDN, P4HB, PLXNB2, BTG2, LUM, CDC25A,
DHRS2, SLC24A3, IFI27, ID4, RUNX3, STAT3, HERC5, MYH10, SCAF11, OSR2, COL4A1, RBPMS, MTERF3, THOC2, RAD51C, TGFBR3, LGALS1, HELLS, ZYX, HHEX, ADRM1, FILIP1L, DLC1, NEDD9, TMEM259,
IER2, VCL, TFAP2C, UBE2G2, LPL, USP7, MSH6, ELF4, UBA1, CTNNAL1, RFC5, TIPARP, RPL10, FTSJ3, DDX21, LRCH4, SRSF1, FBP1, PWP2

Down-regulated or lower (248):
ABCC3, ACP6, ADD3, AGAP1, AKR1B10, AKR1C1, AKR1C2, AKR1C3, ALOX5AP, ARL4C, ARL8B, ARNT2, ARPP19, ASAH1, ATP6V0E2, ATP6V1D, BAALC, BAMBI, BCL2A1, BEX3, BPI, C5AR1, CAMLG, CAST, CCNB1IP1,
CD200, CD300A, CD52, CD59, CD69, CEACAM8, CEBPG, CEMIP, CHI3L1, CLCA4, CLDND1, CLEC2B, CLEC5A, CLEC7A, CLGN, CLNS1A, CNIH1, CNIH3, CORO1A, COX7A2L, CPVL, CRABP1, CREG1, CRYZ, CSTA,
CSTB, CXADR, CXCL1, CXCL12, CXCL3, CXCL5, CXCL8, DCK, DDIT3, DDIT4, DHRS7, DIPK1A, DNAJB9, DOK5, DPP4, DPYD, DYNC1I1, DYRK3, EDEM1, EDN3, EIF1AY, ELOVL4, ENO2, ENPP2, EVI2A,
FABP7, FAIM, FAM171A1, FCGBP, FHIT, FLOT1, FPR1, FYB1, FZD6, GABRP, GAP43, GAS2, GCA, GDI2, GIMAP6, GNG11, GNPDA1, GOLT1B, GPR37, GSDMB, GUCY1A1, HEY1, HLA-DQA1, HMGA1, HMGCR,
HMOX1, HNMT, HSPA6, HTRA1, IDI1, IFNGR1, IFRD1, IFT20, IL7, IVNS1ABP, KCNJ15, KCNJ2, KIF1A, KIFAP3, KRT81, LARP6, LCN2, LETMD1, LGALS2, LIMCH1, LMBRD1, LOX, LPAR1, LPAR6, LST1,
LTF, LXN, LY6H, LY96, MAB21L2, MAFB, MAGT1, MANBA, MBOAT2, MCTP1, MGAM, MME, MMP1, MNDA, MPC2, MRPS33, MSMO1, MUC2, MXI1, MYO10, NAMPT, NCK1, NDFIP1, NDRG1, NDUFB5,
NEU1, NFIL3, NPC1, NPC2, NRN1, NUCB2, NUPR1, ODAM, OLFM4, P2RY13, PADI2, PCSK1, PHYH, PI3, PLA2G4A, PLAT, PLBD1, PLPBP, PLS3, PNMA2, PODXL, POLR1D, PPP2R2B, PRTN3, PRUNE2,
PTP4A1, PTX3, RALA, RARRES1, RCAN1, REG1A, RGS10, RGS4, RHOBTB1, RNASE6, ROBO1, RPS4Y1, RRAGD, RSL24D1, RUBCNL, S100A12, S100A14, S100A7, S100A8, S100A9, S100P, SCD, SCG2, SCG5, SCML1,
SCN3A, SELENOP, SERINC5, SERPINI1, SGCE, SKAP2, SLC1A1, SLC2A3, SLC2A5, SLC4A4, SLC5A6, SLC7A11, SLC7A7, SOX11, SPCS1, SPINK1, SST, ST3GAL6, STEAP1, STMN2, TCN1, TFPI, THBD, TIMM22, TIMM9,
TKT, TM4SF1, TMEM126B, TMEM14A, TMEM176A, TMEM230, TMEM38B, TMEM45A, TNFAIP3, TNFAIP6, TPP1, TREM1, TRIB3, TSPAN8, UCHL1, UFM1, VAT1, VEGFA, VGLL4, VLDLR, XCL1, ZFAND1, ZIC1
